# SPTLC1

Organism: Homo sapiens
Source: Harmonizome dataset LINCS L1000 CMAP CRISPR Knockout Consensus Signatures
Set type: gene perturbation
Association: gene-gene associations by differential expression of gene A following perturbation of gene B
Measurement: gene expression by L1000 assay

serine palmitoyltransferase, long chain base subunit 1. This gene encodes a member of the class-II pyridoxal-phosphate-dependent aminotransferase family. The encoded protein is the long chain base subunit 1 of serine palmitoyltransferase. Serine palmitoyltransferase converts L-serine and palmitoyl-CoA to 3-oxosphinganine with pyridoxal 5'-phosphate and is the key enzyme in sphingolipid biosynthesis. Mutations in this gene were identified in patients with hereditary sensory neuropathy type 1. Alternatively spliced variants encoding different isoforms have been identified. Pseudogenes of this gene have been defined on chromosomes 1, 6, 10, and 13. [provided by RefSeq, Jul 2013] (NCBI Entrez Gene Database, 10558)

Increased expression (250):
TSPAN8, RPS4Y1, TLCD3A, F2RL1, MSLN, IFI27, AKAP12, GPX2, KLK11, ETS2, PLN, ADI1, FXYD3, EMX2, DES, GREM1, LGALS4, CLIC5, CXCL5, ALDOB, SPINK1, CDH1, PPP3CA, TFF1, CFH,
AGR2, STEAP1, MME, AGTR1, CEACAM5, PRUNE2, CEACAM6, ADGRG2, MUC5B, KLF4, DPEP1, GATA6, KLF5, MFAP4, RGS5, ENPP2, COCH, COL14A1, ACTG2, CRIP1, CALB1, YBX3, GRB7, DEFA5, LXN,
KLK10, PIR, PCOLCE2, REG1A, FABP6, COL21A1, ENPEP, TPPP3, LDB2, MEF2C, TP53I3, PRSS3, GULP1, MAB21L2, CFD, ALDH3A1, OGN, GPNMB, TFRC, AOC1, MID1, CD99, FKBP11, OSR2, HSPA2,
RBM47, TESC, SLC12A2, ADD3, KRT13, SPINT2, GCNT3, TAC1, CHRDL1, MAST4, JCHAIN, SLC25A6, IMPDH2, INAVA, CCNG1, SLC4A4, KCNJ2, LMCD1, RRAD, AKR1A1, MDK, SNAP25, PDZRN3, PFKM, ACOT9,
SRPX, AHNAK2, NTS, ACTA2, ABCC4, EML1, MEIS1, SMTN, PRDX4, TGFBR3, ADAMTS1, OLFML1, GPRC5A, GALC, TST, GALNT12, CYB5A, TM4SF4, AKR1B10, DMAC2L, ADIRF, CNN1, IGFBP2, ODC1, FEZ1,
RAMP1, ANK2, CHEK2, STOM, HPGD, XPNPEP2, FMOD, GSTP1, NDN, IVNS1ABP, MORC4, HEXB, PDGFRL, MUC2, BAG2, LAD1, CDKN1A, CXCL3, C14orf132, GSPT2, DCN, CYCS, SNAI2, RRAGD, GTF3A,
MYH11, MST1R, LGR5, PEPD, OXA1L, BMP2, C7, WFDC2, THAP11, SMC1A, IFT27, IGBP1, MSRB2, CYP24A1, CDH17, OLFM4, TYRP1, ADA, MUC13, IGFBP6, ZBED2, PCK2, CHMP2B, DUSP7, MLPH,
EFCAB11, ATP1A1, PCSK5, SLC7A7, GABRA5, CCL21, DIPK1A, DGLUCY, PDGFD, IGF2BP3, PCK1, ALDH1A2, SST, DPYSL2, SLIT1, RPS5, PTGDS, AHSA1, TPM2, PTEN, IKZF1, CAPN3, VPREB1, PRSS12, TBX2,
EPHB3, DEFA6, MX1, NSG1, FCGRT, VIM, SCGB1D2, TFF3, ZFP36L2, RPS9, BCHE, SERPINF1, FDPS, UCHL1, ROBO1, HMGA1, EIF3K, AMDHD2, ATP1B3, CYP4B1, CA12, SLC7A9, AADAC, DKK1, NPHS2,
NUDT9, ARHGAP26, IRS2, PLS1, TUBA1A, YBX1, CST1, RPL14, MAGED1, DAXX, CALHM2, UMOD, SCGB2A1, ISL1, NID1, FBXL12, EIF2S3, ELF1, POLR2F, ATF4, SH3BGRL, E2F2, EGFL6, ADAMTS5, GEM

Decreased expression (250):
SIRT3, TXNDC9, RB1, TRPS1, LYZ, EFHD1, KRT17, NFKBIE, RHOBTB3, PHACTR2, ZIC1, LOX, PROM1, ARHGDIB, POLR2D, F3, SERPINA3, SERPINA1, CCN2, TACSTD2, TYROBP, MT1E, KRT18, CGA, STEAP3,
CTSZ, FCER1A, AZGP1, VTCN1, CADM1, MYBL1, C1QA, ADARB1, CPB1, PTCH1, C1QB, PDGFC, IRX5, RIC8A, G0S2, ENPP1, MT1F, PGGHG, CHI3L2, NFATC3, KAZN, IKBKE, MT1X, TIMP3, ATP8B1,
OLR1, TALDO1, NNMT, IFRD1, TTC39A, ZNF468, CYBB, BTBD3, FCER1G, S100B, GUSBP3, BGN, SDC3, PPBP, SPAG16, IFITM3, PEG10, ATP6V0E2, WNT5A, CPE, TPD52, NRIP3, ORM1, MMP7, DEAF1,
SLC1A3, IFITM2, CIT, IFITM1, NAV2, AMOTL2, AHSG, FN1, ASCL1, THBS4, MAP7, NPR3, EIF5B, FBN2, BEX1, EXPH5, NAA40, WWC2, SPIN1, XIC, S100A8, SLCO2B1, KIF2C, NR1D2, SEPTIN10,
COL2A1, PLIN1, NBPF10, GSTM3, CCNA2, SLC38A1, NHERF1, CHI3L1, ZNF160, XYLT1, CSF1R, CLIC3, ADIPOQ, TMEM45A, SCARB2, NOTCH2, TGOLN2, CKAP2, COBLL1, BHLHE41, FOXC1, RRBP1, CDH2, SLC39A6, RRM1,
NSMF, ZNF587, GRAMD2B, EIF5A, ASPH, ZNF721, USP47, CPA3, ID4, RAD21, RPA3, NTM, PAX6, RAB8A, BTF3P11, RARRES2, TGFB1, SLC25A24, TBL2, AGT, MET, ATP9A, PRR11, KIF1A, RHOB,
LIN7C, LIMCH1, TUBB2B, PFN2, CLU, KLF9, SRGN, NAP1L4, PPP2R1B, GFAP, CD151, CROCCP2, NOTCH2NLA, FBXW12, BST2, CREB3L2, SNX10, TM4SF1, CCL4, DYNLL1, SORL1, PCYOX1, SLC26A2, GTF2H3, SELENOP,
CX3CR1, ATP7A, VAMP8, MMP9, ABCA1, DDX18, CDA, PSRC1, COL11A1, SOWAHC, SYCP2, HBD, APBA2, PPFIA1, TXNIP, KIF1B, CDS1, APLP2, CASD1, DENND1B, HIP1, MRPS14, TMEM127, CBS, SEMA3C,
MFAP3L, COL1A2, NDFIP1, RAB14, TSPYL4, CALR, KRT5, RALGPS1, SGSM2, LRRC15, SMARCA1, ITGBL1, RAB20, WWC3, DHDDS, GPSM2, KLF10, TSFM, CLEC7A, CHKB, RIN2, ITIH2, TMEM267, CTDSP2, EDIL3,
HSPA1A, FCN1, NAMPT, ADAP2, ANP32B, NDUFA5, TOPORS, ADCY1, MTMR2, CNNM3, APOA2, SETD6, DENND2B, MAP1B, RGS1, GMCL1, PXDC1, MRC2, C3AR1, CLC, MT1M, CX3CL1, DIP2A, TADA2A, ATP10A

Link: https://ncbi.nlm.nih.gov/gene/10558
